Gene set: Cav1 KO mouse GSE10849 sample 393
Species: Mus musculus
Database: Enrichr library Gene Perturbations from GEO
Study: GSE10849
Set type: genes differentially expressed after knockdown, knockout, mutation or overexpression of the named gene
Resource: http://www.ncbi.nlm.nih.gov/geo/

Up-regulated or higher (252):
6720475J19Rik, Acaa2, Acadl, Acadm, Acadvl, Acat1, Aco2, Acot13, Acsl1, Adipoq, Alas2, Aldh6a1, Aldoa, Aldob, Anapc13, Ano10, Art1, Art3, Atp1a2, Atp5f1c, Atp5f1d, Atp5f1e, Atp5mc1, Atp5me, Atp5mf,
Atp5mj, Atp5pd, Atp5po, Atraid, BC094435, Bckdhb, Bpifa1, C1qbp, Ca14, Ca3, Cav1, Ccn2, Ces1d, Cfd, Chchd10, Chchd2, Chpt1, Cidea, Cmbl, Coq8a, Coq9, Corin, Cox5b, Cox6b1, Cox7a1,
Cox7a2, Cox8b, Cpt1b, Creg1, Cs, Cxcl12, Cyc1, Cyp2e1, Cyp4b1, Dbp, Decr1, Depp1, Dgat2, Dhrs7c, Dlat, Dnajc15, Doc2g, Dusp1, Dynll2, Ech1, Echs1, Eci1, Ehd4, Eno3, Ephx2,
Etfa, Etfb, Fam174b, Fasn, Fgf13, Fh1, Fhod3, Fsd2, Fxyd1, Gapdh, Gatd3a, Gdpd3, Cycs, Gm12481, Gm16374, Gm8225, Gmnn, Gmpr, Got1, Got2, Gpam, Gsta4, Gstk1, Gstm1, Gsto1,
H1f2, Hadh, Hadha, Hddc3, Herpud1, Hhatl, Hibadh, Higd2a, Hint1, Hopx, Hrc, Hsd17b10, Ide, Idh2, Idh3a, Idh3g, Ier3, Il15, Inmt, Isca1, Isca2, Iscu, Itgb1bp2, Ivd, Kcnip2,
Kdg4, Kyat3, Ldhb, Lmod2, Lmod3, LOC100505088, Macrod1, Map1lc3a, Mcrip2, Mdh2, Mgst3, Micos10, Micos13, Mlf1, Mpc1, Mpi, Mrpl39, Mrpl42, Mrpl55, Psap, Myh6, Myl4, Myl7, Mylk3, Mylk4,
Myom2, Myoz2, Ndrg4, Ndufa10, Ndufa11, Ndufa12, Ndufa13, Ndufa2, Ndufa5, Ndufa6, Ndufa7, Ndufa8, Ndufa9, Ndufb10, Ndufb11, Ndufb2, Ndufb4c, Ndufb6, Ndufb7, Ndufc1, Ndufc2, Ndufs1, Ndufs2, Ndufs3, Ndufs5,
Ndufs6, Ndufs7, Ndufs8, Ndufv1, Ndufv2, Ndufv3, Neat1, Nppa, Nudt8, Obscn, Pabpc4, Pdha1, Pdk2, Pdk4, Pfkm, Pgam2, Phyh, Pigp, Plaat3, Pnpla2, Popdc2, Ppm1k, Ppp2r3a, Prdx2, Prdx3,
Prdx5, Prpf19, Psme1, Pttg1, Pxmp2, Pygm, Reep5, Retreg1, Rnaset2b, Rpl3l, Rtn2, Scarb2, Scd1, Scgb1a1, Sdhaf4, Sdhb, Sdhd, Selenbp1, Sgca, Slc25a11, Slc25a34, Slc2a4, Sln, Smpx, Smyd1,
Snrpn, Sod2, Sord, Stard10, Suclg1, Tacc2, Tcap, Tcp11l2, Timm10, Timm17a, Timm23, Timm8b, Tnni3, Tpi1, Txlnb, Ucp1, Uqcr10, Uqcr11, Uqcrc1, Uqcrc2, Uqcrfs1, Uqcrh, Usp2, Vdac1, Vdac2,
Vdac3, Vegfb

Down-regulated or lower (348):
Lyz2, H2-T23, Capza2, Crip2, Rtl8a, Actr3, Eef1b2, Cldn5, Dpt, Col5a2, Rpl12, Ccl6, Lpin1, C1qtnf9, Tpt1, Rhoq, Col6a1, H2-Ab1, 3930401B19Rik, S100a8, Egln3, Itga6, Rps24, Rpl37a, Comt,
Serpinh1, Nme2, Sox18, Gm19579, Tuba1b, Strn3, Csrp3, Sh3bgr, Ldha, Gng11, Tjp1, Cltc, Cfh, Ctss, H2-Eb1, Ddx3x, Rplp0, Fau, Rpl23, Rpl9, Calr, Myl6, Cd36, Sparc, Csde1,
Rpl7a, Ly6c1, Homer2, Mef2a, Pecam1, Ptgds, F13a1, S100a16, 1200015M12Rik, Rplp1, Cd34, Ifitm2, Cpe, Tpm1, Nos3, Unc45b, Col3a1, Srp54a, Casq2, Ifitm3, Actc1, Hadhb, Fkbp9, Trim63, Anxa5,
Bgn, Pcbp1, Synpo2l, Rpl23a, Ifi211, Ptma, Myadm, Atp2a2, H2-Aa, LOC100044627, Lyz1, Gm6788, Rpl35a, Ecm1, Rps4x, Pltp, Rnase4, Rpl39-ps1, Rps21, Lyve1, Prkar1a, LOC100503055, Rpl27a, Clic4, Rps29,
Arhgdia, Ccdc80, Rps8, Anxa1, Dpysl2, Wwtr1, Rps18-ps6, Rps20, S100a11, Hspd1, Rpl18a, Fkbp1a, P4hb, Nexn, Wasf2, Cryab, Cct6a, Actb, Lamp1, Cav2, Cd74, Colec11, Ramp2, Calm1, App,
Ubb-ps, Fscn1, S1pr1, Dap, Cd93, Dcn, Gm4076, Rhoj, Selenof, Nrap, Hsp90ab1, Postn, Ahnak, Capn2, Fxyd6, Egr1, Rps27a, GM19420, Mmrn2, Sgcb, Tek, 1200016E24RIK, Col6a3, Rpl5, Tmsb4x,
Gimap4, Anxa2, B2m, Rpl41, Ehd1, H2-L, Fhl2, Rps12, Ndfip1, Gpc1, Gm5805, Ppia, Osbpl3, Tgm2, Rps16-ps2, Mir22hg, Hsp90b1, Tubb5, Selenow, Col4a2, Bnip3, Cygb, Myot, Rpl17-ps10, Rpl34,
Eif5a, Rpl3, GM3601, Igfbp7, Loxl1, Cst3, Alpk3, H2-D1, Rpl38, Cfl1, Tuba1a, Fmo1, Sptbn1, Serping1, Ivns1abp, Msn, Tm4sf1, Gm10268, Rps23, Psmd14, Srgn, Vim, Lims2, Srsf5, Rpl10a,
Abhd1, Timp4, Atp1b3, Pygb, Col1a1, Igfbp5, Lgals1, Rps7, LOC100048552, C3, Adgrl4, Clu, Adh1, Gm16409, Rps15a, Hspb7, Rpl26, Rpl32, Pcolce, Igfbp4, Aplnr, Plagl1, Adprhl1, Rap1b, LOC100503721,
Arpc2, Rpl17, Rpl13a, Rab5a, Cyb5r3, Ank, Esam, Pfn1, Rpl31-ps17, Ugp2, Ankrd1, Comp, Efhd2, Serinc3, Ackr3, C1qb, Eef1a1, S100a6, Sparcl1, Ly6a, Mrfap1, Shank3, Aqp1, Ube2e1, Eif1,
Ctla2a, Nherf2, Lum, Sptan1, Fabp3, Mgp, Selenop, Tspan13, Rpl7, Adgrf5, Mt2, Fabp4, Rpl31-ps12, Myh7, Rpl10, Fstl1, Rps19, Fbn1, Rbp1, Fxyd5, Tgfbi, Rpl28, Apoe, Nrp1, Ubc,
Hsph1, Pxdn, Ctnnb1, Rps28, Cavin2, Gm12191, Col6a2, Jcad, Hspb8, S100a4, S100a9, Rpl13, F2r, Col1a2, Ly6e, Igfbp6, Nckap1, Oaz1, H2-K1, Rac1, Hsp90aa1, Ankrd23, Limd1, C1qc, Rps6-ps4,
Rpl4, Rps3a1, Gm8894, H3f3b, Hnrnpa3, Tspan2, Acta1, Fabp5, Cilp, Ltbp4, Cd200, E430024C06RIK, S100a10, Pkn3, Rpl15, Shisa5, Calm2, Ap4s1, Col4a1, Prnp, H19, Plpp1, Cd9, Hspb1, Snx3,
Tpm4, Rplp2, LHFP, Actg1, Gm13430, Atp6v0c, Crip1, Mylip, Ephx1, C1qa, Oxct1, Ccl21a, Plac9, Akr1a1, Emp1, Gm10335, Rpl22, Rps5, Dstn, Morf4l2, Tmsb10, Tinagl1, Cdh11
